Organism: Homo sapiens
Source: Enrichr library Sciplex Drug Perturbation Signatures 2025
Set type: genes differentially expressed after treatment with a drug or compound
Resource: https://jaspar.elixir.no/

Up-regulated or higher (498):
AACS, ABCC1, ABCC2, ABCD3, ABL2, ACACA, ACOD1, ACOX1, ACTG1, ACTN4, ADAMTS6, ADCY6, ADCY9, ADISSP, AFF4, AGR2, AKR1B10, AKR1C1, AKR1C2, ALDH1A1, ALDH3A1, ALDH3B1, ALKBH1, ANAPC7, ANKRD11,
ANKRD13C, ANO6, ANXA1, ANXA4, ANXA7, AOPEP, AP1S3, API5, ARHGAP11B, ARHGEF11, ARHGEF2, ARID1B, ARL8B, ARPC1B, ASPH, ASPM, ATF6, ATG14, ATG16L1, ATL2, ATP1B1, ATP2B1, ATP5MC2, ATP6V0E1, AVPI1,
B3GAT3, B4GALT4, BAG4, BANP, BASP1, BCAP31, BICDL1, BLTP1, BLTP2, BMP1, BMP6, BMPR2, BOP1, BRCA1, BRIP1, BRMS1L, BRWD1, BSG, CAB39, CACNA2D1, CALM2, CALR, CAND1, CAP1, CAPNS1,
CAPZB, CBX1, CCDC93, CCNF, CCT3, CDIPT, CDKL1, CEBPZ, CENPE, CENPF, CEP192, CEP78, CERS6, CFAP44, CHD3, CHD8, CHD9, CHMP2A, CHST11, CLEC16A, CLIC4, CLINT1, CLIP1, CLMN, CLN6,
CLTC, CNNM1, CNOT1, CNOT2, CNOT4, CNTN1, CNTRL, COG5, COL4A5, COL5A2, COMMD1, COMMD10, COP1, COPS2, COQ8B, CORO1B, COX4I1, COX5B, COX8A, CPSF6, CSNK1G3, CTPS1, CUEDC1, CYB5B, CYRIB,
CYSTM1, DAPK1, DBF4B, DCBLD2, DDIT4, DDX5, DDX56, DGLUCY, DHX15, DIAPH3, DICER1, DIDO1, DNAJB14, DNMT1, DST, DTNB, DUSP4, DUSP5, DUT, EARS2, EIF1, EIF3I, EIF4G1, EIF5B, EIPR1,
ELMO1, ELOB, ELOVL1, EMP3, ENO1, EP400, EPB41L1, EPHX1, EPRS1, EPS8, ETF1, ETNK1, EXD2, EXOC4, FAM120A, FARS2, FBXO34, FCF1, FCHO2, FKBP4, FLNB, FLRT3, FOXK1, FRK, FRMD3,
FTH1, G2E3, GADD45GIP1, GALNT1, GAPDH, GCFC2, GCLM, GCNT2, GGCX, GNE, GPHN, GPRC5A, GPS1, GPX2, GSPT1, HEATR1, HJURP, HMMR, HNRNPC, HNRNPU, HSCB, HSD17B12, HSP90AA1, HSPA8, HSPA9,
HSPH1, HUWE1, IARS1, ICE1, IFFO2, IFT43, IGF1R, IGF2BP3, IGFBP3, IGSF1, IGSF11, IKBIP, IL13RA1, IMPA2, INTS7, IQGAP1, IQSEC2, IRS1, IRS2, ITGB1, ITPA, ITSN1, JUP, KANSL1, KATNBL1,
KBTBD2, KCMF1, KDM4A, KIAA1549, KIF11, KIF18A, KIF4A, KIF5B, KLHDC10, KPNA1, KPNB1, KRT18, KRT8, KRT81, KSR1, KTN1, LAMA5, LAPTM4B, LARP1, LARS1, LASP1, LCOR, LDLR, LMNA, LNX1,
LOC112694756, LRP5, LRP6, LRRFIP1, LYPLA1, MAML2, MAP4, MAP7, MARCKS, MBD4, MBD5, MCM8, MCTS1, MEIS2, MESD, MFF, MGME1, MGMT, MIDEAS, MIPOL1, MMAB, MNAT1, MRFAP1, MRPL12, MRPL13,
MRPL3, MSI2, MSN, MSRB1, MTCL2, MUSK, MYL6, MYO10, MYO18A, MYO5C, MYT1, NAAA, NARS2, NAT14, NCAPD2, NCAPG, NDC1, NEB, NFIB, NIPBL, NLN, NOCT, NOP58, NOTCH3, NRCAM,
NT5C2, NTRK3, NTS, NUCB2, NUCKS1, NUP205, NUP85, NUP93, OPN3, OSBPL10, PA2G4, PAPSS2, PARD3, PARP1, PDE3A, PDE4B, PDE6D, PDE7A, PDE8B, PDIA6, PDLIM5, PELI1, PHAX, PHGDH, PIAS1,
PIGN, PIK3R1, PIP4P2, PKM, PLA2G4A, PLCE1, PLEKHB2, PLXND1, PNN, PNPT1, POLK, PPP3CA, PPP4R3A, PRIM2, PRKRIP1, PRMT3, PRPF40B, PRRC2C, PSMA7, PSMB5, PSMD1, PSMD2, PSPC1, PTEN, PTGES3,
PTMA, PTMS, PTPN14, PUDP, PYGB, QRICH1, QSOX2, R3HDM1, RAN, RARA, RASSF3, RBBP7, RBBP8, RBFOX2, RBM10, RBM15, REL, RESF1, RFX7, RHOF, RMI1, RNF115, RNGTT, ROCK1, RPL14,
RPL39, RPRD1A, RPRD2, RPS16, RPS23, RPTOR, RTN3, S100A10, S100A4, SAP130, SAR1B, SBNO1, SCAPER, SCD, SERTAD2, SETD5, SFMBT2, SFTPA2, SHLD1, SIPA1L3, SLC12A2, SLC25A12, SLC25A5, SLC38A1, SLC38A10,
SLC39A6, SLC44A1, SLC4A7, SLC6A6, SLC9A2, SMARCAL1, SMG1, SMG6, SMIM7, SMOX, SMU1, SNF8, SNRPB2, SOS1, SREBF2, SSR2, SSRP1, ST8SIA4, STAG2, STAT5B, STAT6, STRN3, SUZ12, SYNGR2, SYNJ1,
SYNJ2, SYT1, TACC1, TAOK1, TASOR2, TBC1D14, TBC1D5, TBL1XR1, TBX18, TCEA1, TCF12, TCF7L1, TEAD1, TGIF1, TGM2, TIMD4, TIMM50, TLK2, TM9SF3, TMCC1, TMED2, TMEM258, TMF1, TMPO, TNPO1,
TNRC18, TNS3, TP63, TPM3, TPX2, TRAM1, TRIM56, TSPAN4, TUBB, UBAC2, UBE2D2, UBE2R2, UBE3C, UBL4A, UBR4, UBR5, UGDH, UGP2, UNC93B1, UPF3A, UQCR11, USP32, USP54, UTP20, VAC14,
VDAC1, VEZT, VPS13D, VPS45, VSIG10, WDR17, WWP2, XPO1, YIF1B, YJU2B, YWHAE, ZBTB38, ZC3H13, ZC3H3, ZCCHC2, ZCCHC7, ZMYND11, ZNF148, ZNF251, ZNF623, ZNF75A, ZRANB3, ZYX

Down-regulated or lower (499):
GNAQ, USP34, STT3B, SMOC1, CNTNAP3B, PIGF, PSD3, CRTC3, VMP1, WDR33, SEC24A, ARL15, TTC28, SPTBN1, ABCC4, OS9, ANKFY1, GLIS3, AKAP12, MYOF, LRP12, PDIA5, TSG101, CCT6A, UNK,
FBXL17, APTX, MYO1E, GPR39, FADS2, MUC5B, RPSA, PPP6R2, CPLX2, NFIA, RAI14, PTGR1, NOVA1, RRBP1, RILPL1, SND1, PTPRJ, UBE2Z, STX8, PTK2, SUMF1, PIK3C2B, MEGF9, LUC7L, BICC1,
TPM2, ARRB1, DNAAF9, WWOX, LONP1, PLAUR, GMPS, ABR, HKDC1, AKAP13, UBTD2, ERN1, PLEKHH2, HIP1, HDGF, ADAM17, POLR2A, ERC1, ST3GAL3, HM13, RPS15, CAPRIN1, EXT2, SMC1A, FOXP1,
OPHN1, CDK5RAP1, AXL, SREBF1, EIF3A, WAC, NPAS2, MAPKBP1, AK1, XRCC4, TENT2, CPEB4, INPP4B, EFNA5, MROH1, TBL1X, THSD7A, OLFM2, TNRC6B, TLN1, TSPAN14, CNOT10, CDC42, ANTXR1, DENND4C,
SRRM2, ACBD3, PLCB1, SLC39A11, BBX, CNKSR3, CSPP1, EIF4B, AHCYL2, SFPQ, RIN3, LRCH1, FZR1, CACNA1D, KIF13A, TAX1BP1, IFT88, TRPM7, TGFBI, CAPN7, SEMA4B, KIAA0232, SOX4, ERH, TUBD1,
LUC7L3, ANKRD27, RPL32, MLPH, CUL5, ELOVL5, CTSD, ANK3, GNPDA1, RPL13A, LGR4, MVP, FGFR1, SLC22A3, DARS1, FOSL1, NF1, PAFAH1B1, CDC42BPA, SMAD2, PPP4R1, LHFPL2, NAA25, ZBTB20, OPA3,
STX1A, SVIL, COX5A, OTUD7B, ECI1, ATP2A2, PDXK, EBF1, PHTF1, EXT1, TACC2, ST6GAL2, HEATR5B, NRP1, HSP90B1, P4HA1, DNM1, KARS1, PRDX1, KIDINS220, GALNT10, XIAP, COBL, TOP6BL, RNASE1,
RHPN2, ARHGEF28, GRAMD1B, MTUS1, ZKSCAN1, USP53, TRERF1, ARB2A, RBFOX3, NCS1, NUCB1, USP14, RPL3, MED13L, VPS13C, ERGIC1, SLTM, LRRK1, SLC35E1, GRB10, ATP6V0A1, TJP1, APP, AUTS2, MISP,
ZNF644, NBEA, QSER1, NECTIN2, NFE2L2, SLC17A5, DENND1A, XRN2, DOCK1, AGFG1, MYO6, ARID4B, SERBP1, PHF14, MGA, SLC25A16, EPAS1, NUMB, TXNRD1, LONP2, MDM2, PTPRF, RSL1D1, SF1, LRRFIP2,
PPIB, BRD4, JPT1, TMBIM6, FHIT, STXBP4, CSGALNACT1, LDLRAD4, ACOT7, SEMA3C, RORA, NR6A1, TMEM135, RPS8, SPTLC2, NDUFB9, GAREM1, FBXL20, YY1, ZNF704, PCED1B, UBE2E1, RPL38, ZNF609, PBX1,
GATAD1, TUBA1C, THSD4, HDAC8, RERE, PDE4D, SMYD3, ABCC3, RPS9, ELF2, PHYKPL, YWHAQ, CNTNAP3, TTC7A, ANO10, KRIT1, PFN1, EML4, RNF145, HACD3, PCMTD1, GPATCH8, ATOSA, CORO2A, SMARCA5,
CSNK2A2, EXOC6, PAN3, THOC1, CYP24A1, TMEM117, NEDD4, NFAT5, ARF1, CTNNA1, DAND5, FGB, BTBD1, EGFR, CCAR1, FA2H, AKT3, SEPTIN6, RNF213, CCND3, KIAA0319L, STK38, RNF216, NCOR2, PDE8A,
HERC4, DNASE1, AVL9, MUC5AC, UTRN, PATJ, TMED3, BAIAP2L1, RBM6, ATN1, ATP1A4, CMTM4, MAP3K14, AGAP1, ANKIB1, MLXIP, SAMD8, LITAF, RPS11, ROBO1, KAT6B, BAZ1B, ZFAND3, MYO1D, SLC38A2,
AP2B1, MTCH2, JMJD1C, SPRED1, RAP1B, ILKAP, MAP3K13, FBXL2, SEL1L3, NCOA3, RPL19, MGRN1, MORF4L1, UACA, NUP155, XRCC5, GNAL, VPS13B, RPL8, KYAT1, PRTG, CSTF3, ASCC3, ARHGAP26, ZSWIM5,
FGA, ZNF280D, PDE10A, NUP210, LTBP1, ITGA3, RNF138, COA1, PAPPA, SPG11, DENND4A, IGFBP4, NRG1, FAM161A, PDIA4, ZNF638, SEC24B, DCAF6, NFX1, CHLSN, TCF25, RAB1A, TRPC4AP, RPL28, DYNC1H1,
NUP160, EYA4, R3HDM2, PITPNA, SP3, PCMT1, PCDH9, CADM1, CDC42SE2, GTF2IRD1, MTHFD1L, FASN, RPS19, SETD2, MACROD2, EDF1, BIRC6, NRAS, UBE2G1, SH3D19, PHF21A, ATP1B3, GFPT1, TLK1, SRGAP1,
ACBD6, IL6ST, PHF20, PPFIA1, ABTB2, STAT3, TMEM165, TMOD3, RPLP1, DLGAP3, NINL, PDPR, CTBP2, GNB1, WDR26, MYADM, TAF15, SHANK2, SAE1, SERPINE1, C1RL, ASH1L, LPGAT1, MDN1, RPRD1B,
FAM107B, TANC2, PARP4, PLEKHA6, CRK, FAM114A1, FNDC3B, MACF1, UTP4, P4HB, SIK2, MYO1B, FTL, CAMK1D, VAPA, ATXN7L1, RPS6KA3, CDK13, ZHX3, RIN2, RAI1, RC3H1, USP36, CLTA, EIF4G3,
LRIF1, HADHA, IGF2BP2, APPBP2, TUT4, RPL15, PDIA3, UBE2E2, ASAP1, ARIH1, PM20D1, SEPTIN9, AQR, PITRM1, EDN1, ERC2, GRN, KIF3C, RPAP2, DNAJC11, POLA2, PRKAG2, MAML3, EPB41, SRRM1,
ANKRD30A, PFKFB3, BZW2, SLMAP, CLU, HDLBP, KRT7, BCAS3, TM4SF1, ZNF652, PLIN3, CCND1, IMMP2L, XYLB, ANXA2, CDK6, SNRPA1, GPCPD1, TPST1, RBM20, NLK, KYNU, KDELR1, BABAM2

Set: A549 PJ34 10NM 24H
